zardaverine
Homo sapiens, DSigDB

Evidence: expression signature from Connectivity Map microarrays

Down in HL60 cells (59):
ABCF2, AGMAT, AKAP1, ALDH18A1, ANXA8, ANXA8L1, BATF3, BCL11A, BCL2, BOP1, CBS, CCDC86, CCL2, CCNA1, CDC42EP3, CHST12, DLX2, ENPP2, ERLIN1, EXOSC5, FN1, GPD1L, GSAP, HGF, IFRD2,
KBTBD11, KCNN2, MFNG, MTAP, MYC, MYO10, NIP7, NOLC1, NOP16, PALM2AKAP2, PDCD11, PNO1, PSAT1, PSTPIP2, PUM3, PUS7, RASGRP2, RPP40, SCARNA16, SERPINA1, SLC19A1, SLC29A1, SLC39A14, SNHG20, SNTB1,
SRI, TAF4B, TRHDE, TRIM14, TTC27, TWNK, UBE2J1, WDR3, WT1

Up in HL60 cells (93):
ABCA1, AREG, ARL4C, AVPI1, AXL, B4GALT1, BMP6, CCL22, CD38, CD86, CFLAR, CHN2, CREM, CSGALNACT1, CTSB, DNAH17, DOCK4, DUSP4, ENTPD1, FAM13A, FLRT2, FPR1, FTH1, FTH1P5, GAB2,
GABARAPL1, GABARAPL3, GEM, GNG11, GPR183, GRAMD1B, H4C1, H4C11, H4C12, H4C13, H4C14, H4C15, H4C16, H4C2, H4C3, H4C4, H4C5, H4C6, H4C8, H4C9, HGSNAT, HOMER1, ID3, IER3, IFI30,
IL10RA, IL11, IL1B, IL1RN, IL24, ISG20, KYNU, LOC100506718, LRRC23, MCTP2, MICAL2, MX2, NQO2, NR4A2, NR4A3, NT5E, OLR1, PDE4B, PDE4D, PIK3R2, PLSCR1, PPFIBP1, PPP1R16B, RPL13P5, SAMSN1,
SAT1, SDC2, SEL1L3, SGK1, SH2D2A, SH3BP5, SH3TC1, SIPA1L1, SKIL, SLC16A10, SMOX, SPTAN1, THBS1, TIMP1, TKTL1, TMEM158, TNFAIP6, WIPI1

Down in PC3 cells (10):
ADRB2, CYP1B1, DENND3, EIF5B, ERAP1, GRSF1, NAV3, RHEB, SERPINE1, UTP18

Up in PC3 cells (14):
BCL2A1, CD55, CTH, DUSP1, GPRC5A, GRAMD1B, IL11, IL33R, ISG20, MAP7, PTGES, PTHLH, SMOX, STC1
